Organism: Homo sapiens
Source: CM4AI KOLF21J CRISPRi Gene Perturbation Atlas, Harmonizome

Up-regulated genes (276):
AANAT, ABCA10, ABCB10, ABCD2, ABRA, ACKR2, ACSM2A, ADGRE3, AGT, ALDH1A2, ALDOB, AMPD1, ANKRD2, ANKRD36C, ANKRD55, ANXA8, AOAH, APOL6, ARHGAP11B, ARHGDIG, ARL5C, ASB15, ASNS, ATRIP, ATXN7L2,
AVPR1B, B3GNT6, BCAT1, BHLHA9, BOLA2, BTNL2, C8orf48, CA9, CABP4, CACNG7, CARD18, CCDC8, CCR3, CCR4, CD164, CD19, CD48, CDKN3, CENPQ, CFB, CFHR4, CGB7, CITED1, CLEC18A, CLEC20A,
CMPK2, COLEC10, CPEB4, CPTP, CRB1, CREB3L3, CST1, CXCL16, CYP2A6, CYP4A22, DBX2, DCAF13, DCP1A, DCPS, DDRGK1, DISP3, DNAAF19, DYNAP, DYNC1I2, EDN2, EHD1, ELAVL4, ENPP3, ENTHD1, EOLA1,
ERI1, EXOC3L1, FAM237A, FAM240A, FFAR4, FNDC9, GAGE10, GATA3, GDAP1L1, GDF7, GDNF, GET4, GFY, GLUD2, GMCL2, GMEB2, GPRIN1, GRM8, GRXCR2, H2AC20, H2BC15, HES2, HHEX, HLA-B, HLA-DMA,
HLA-DPB1, HPCAL4, HTR1B, ICAM2, IER5L, IHO1, IL32, IMPG2, INHBB, INHBC, IQCN, ISLR2, ITIH2, KCNA7, KCNAB3, KCTD17, KLHDC1, KLK6, KLRF1, KRTAP5-11, LIPF, LITAFD, LMBR1, LMBR1L, LOC124906010,
LPAR6, LRP2, LRRC43, LRRTM2, LURAP1L, LY6G6D, LYL1, MAB21L2, MAGIX, MAPRE3, MDFIC2, MDGA2, MEMO1, MPDU1, MRPL3, MS4A5, MTFR2, MTUS1, MUC5B, MUCL1, MYH13, NAPEPLD, NELL1, NFE2, NKX2-1,
NMUR2, NOTCH2NLR, NPAS4, NPM2, NRN1, NXPE1, OR1F1, OR52H1, OTOA, OTUD7B, OTX1, P2RX6, P2RY13, PABPC1L2B, PANO1, PET100, PGA5, PGR, PHLDA2, PI4KA, PIRT, PLAC8L1, PLEC, PLEKHG7, PLVAP,
PMCH, PODXL, POMC, PRADC1, PRRT4, PRSS55, PRTN3, PTGDR2, PTGIS, PTPN22, PXDC1, RASSF10, RBPMS2, RELN, REN, RFPL2, RNASE1, RNF168, RNF17, RTL9, RXYLT1, S100A16, SACK1A, SAG, SBSN,
SCRT2, SERPINB3, SERPINB7, SERTM1, SHOX, SIX2, SLA2, SLC22A7, SLC34A2, SLC39A12, SLC5A2, SLC67A1, SLC6A1, SLC6A12, SLC7A3, SMIM31, SMTNL1, SNRNP200, SNX1, SNX31, SPAG4, SPATA22, SPATA31G1, SPATC1, SPI1,
SPINK14, SPMAP1, SPRN, SPRR1B, SRP54, SSTR5, STAB1, STAG2, SULT6B1, SUN3, SUSD2, TAS2R46, TBCE, TDRD6, TGM3, TGM7, THRAP3, TMEM132D, TMEM147, TMEM179, TMEM42, TMEM82, TMIGD1, TMPRSS11F, TMUB2,
TNFRSF10D, TRAF3IP3, TRIM67, TRIM75, TRPC5OS, TRPM2, TRPV5, TSKS, TSPAN1, TUBGCP6, TYRP1, UBA1, UBE2D3, UBE4B, VSTM1, VTCN1, WDFY4, XKR3, ZAR1, ZBTB2, ZDHHC9, ZFAND6, ZNF277, ZNF502, ZNF831,
ZNF99

Silenced gene: SEC14L5
